# CPC001 HA1E 24H-fluticasone propionate-10.0

Organism: Homo sapiens
Source: Enrichr library LINCS L1000 Chem Pert
Set type: genes differentially expressed after treatment with a drug or compound
Resource: https://clue.io/

Up-regulated or higher (20):
ZNF821, DPT, ANKRA2, APOC4, ADH5, IPO13, CAPN1, SLC5A6, BRCA2, EPOR, ASGR2, ANKRD1, CAPRIN1, BTBD2, ARHGAP28, TRIM13, GAR1, AMDHD2, HEATR1, BUB1B

Down-regulated or lower (58):
ABCA5, ABCA6, ADAMTS8, AGRN, AKR1C1, AKT1, ANK1, AP3S2, APMAP, ARHGAP19, ARHGAP22, ASPH, ATXN7L1, BEX4, BMP3, C6orf62, CALU, CASKIN2, CBLB, CCKAR, CCNC, CD7, CDC14A, CDC14B, CDKN2D,
CEP135, CYSLTR2, DHRS2, DPF2, DPYD, DTNA, DYNC1LI2, EFCAB11, EIF1AX, EIF2B3, EPAS1, GRK4, GTF2E2, HAVCR1, HESX1, HFE, HUS1, IL27RA, INHBE, ITCH, KIAA0509, KLK13, LOC644450, MAP2K2, NALF2,
NR3C1, NRF1, PVR, PXMP2, RGS2, SGCB, STAMBP, ZCCHC24
